Gene list: BRD-K72264770_-666_A375_6.0_h_10.0_um
Species: Homo sapiens
Database: Harmonizome dataset LINCS L1000 CMAP Signatures of Differentially Expressed Genes for Small Molecules
Set type: small molecule perturbation
Association: gene-small molecule associations by differential expression of gene following small molecule perturbation
Measurement: gene expression by L1000 assay

Increased expression (87):
- VEGFA (vascular endothelial growth factor A)
- GLRX (glutaredoxin)
- STC2 (stanniocalcin 2)
- CHAC1 (ChaC glutathione specific gamma-glutamylcyclotransferase 1)
- TPI1 (triosephosphate isomerase 1)
- RCAN1 (regulator of calcineurin 1)
- S100P (S100 calcium binding protein P)
- CFD (complement factor D)
- XBP1 (X-box binding protein 1)
- CEBPB (CCAAT enhancer binding protein beta)
- TNIP1 (TNFAIP3 interacting protein 1)
- PGM1 (phosphoglucomutase 1)
- TXNIP (thioredoxin interacting protein)
- F3 (coagulation factor III, tissue factor)
- ATF4 (activating transcription factor 4)
- EPRS1 (glutamyl-prolyl-tRNA synthetase 1)
- TMEM45A (transmembrane protein 45A)
- VLDLR (very low density lipoprotein receptor)
- TRIB3 (tribbles pseudokinase 3)
- CSTA (cystatin A)
- NRN1 (neuritin 1)
- CD55 (CD55 molecule (Cromer blood group))
- IGFBP3 (insulin like growth factor binding protein 3)
- ALDOC (aldolase, fructose-bisphosphate C)
- IGFBP5 (insulin like growth factor binding protein 5)
- P4HA1 (prolyl 4-hydroxylase subunit alpha 1)
- SLC16A3 (solute carrier family 16 member 3)
- TES (testin LIM domain protein)
- YBX3 (Y-box binding protein 3)
- MYC (MYC proto-oncogene, bHLH transcription factor)
- MEF2A (myocyte enhancer factor 2A)
- IGL (immunoglobulin lambda locus)
- BHLHE40 (basic helix-loop-helix family member e40)
- PGK1 (phosphoglycerate kinase 1)
- PTCH1 (patched 1)
- VWF (von Willebrand factor)
- CREG1 (cellular repressor of E1A stimulated genes 1)
- STC1 (stanniocalcin 1)
- NDRG1 (N-myc downstream regulated 1)
- NFIL3 (nuclear factor, interleukin 3 regulated)
- SLPI (secretory leukocyte peptidase inhibitor)
- MAFF (MAF bZIP transcription factor F)
- CBS (cystathionine beta-synthase)
- SPAG4 (sperm associated antigen 4)
- RIOK3 (RIO kinase 3)
- TNNC1 (troponin C1, slow skeletal and cardiac type)
- AUTS2 (activator of transcription and developmental regulator AUTS2)
- ISG20 (interferon stimulated exonuclease gene 20)
- ENO2 (enolase 2)
- PEG3 (paternally expressed 3)
- PLPP3 (phospholipid phosphatase 3)
- ABCG1 (ATP binding cassette subfamily G member 1)
- PMAIP1 (phorbol-12-myristate-13-acetate-induced protein 1)
- ACKR3 (atypical chemokine receptor 3)
- GADD45B (growth arrest and DNA damage inducible beta)
- WARS1 (tryptophanyl-tRNA synthetase 1)
- BNIP3L (BCL2 interacting protein 3 like)
- SHMT2 (serine hydroxymethyltransferase 2)
- SLC2A1 (solute carrier family 2 member 1)
- AARS1 (alanyl-tRNA synthetase 1)
- IL6 (interleukin 6)
- LMO4 (LIM domain only 4)
- HILPDA (hypoxia inducible lipid droplet associated)
- NEBL (nebulette)
- BNIP3 (BCL2 interacting protein 3)
- CHST2 (carbohydrate sulfotransferase 2)
- ARHGEF2 (Rho/Rac guanine nucleotide exchange factor 2)
- ASNS (asparagine synthetase (glutamine-hydrolyzing))
- ADM (adrenomedullin)
- DDIT4 (DNA damage inducible transcript 4)
- SARS1 (seryl-tRNA synthetase 1)
- CRLF1 (cytokine receptor like factor 1)
- PHGDH (phosphoglycerate dehydrogenase)
- SLC2A3 (solute carrier family 2 member 3)
- FXYD3 (FXYD domain containing ion transport regulator 3)
- EFEMP1 (EGF-like fibulin extracellular matrix protein 1)
- CNPY3 (canopy FGF signaling regulator 3)
- PCK2 (phosphoenolpyruvate carboxykinase 2, mitochondrial)
- MXI1 (MAX interactor 1, dimerization protein)
- SLC1A4 (solute carrier family 1 member 4)
- PSAT1 (phosphoserine aminotransferase 1)
- 1060P11.3
- NREP (neuronal regeneration related protein)
- PFKP (phosphofructokinase, platelet)
- HK2 (hexokinase 2)
- AK4 (adenylate kinase 4)
- FLNB (filamin B)

Decreased expression (25):
TRAPPC3, NME5, CKS2, IL17RB, PRKAR2B, LOC283683, MXRA5, WT1, CHI3L1, SPON1, COL10A1, SFRP4, CCNF, HMOX1, HMGCS1, MRFAP1L1, HSPA6, DACH1, HSPA1A, DNAJB1, CPB1, LUC7L3, AMACR, HSPA2, ATF5
